# Isoprenaline-15 mg/kg in Saline-Rat-Liver-5d

Organism: Rattus norvegicus
Source: Enrichr library DrugMatrix
Set type: genes differentially expressed in rat or human cells and tissues after a compound
Resource: https://ntp.niehs.nih.gov/drugmatrix/

Up-regulated or higher (336):
A2m, Abca8a, Abcb11, Abcc2, Abhd8, Abi1, Acaa2, Acsl1, Acsl4, Acsm2, Adh4, Adi1, Adss2, Afg3l2, Auh, Akap4, Akr1c14, Akr1d1, Akr7a3, Ap2m1, Apcs, Apoe, Apoo, Arf5, Arhgef3,
Asgr1, Tat, Atp5f1d, Atp5pb, Baat, Bcap31, Bsg, Btf3, C1qa, C1qbp, C2, C4bpa, C4bpb, C5h1orf210, C9, C9h2orf69, Ca3, Canx, Cavin3, Ccl6, Cdc42ep4, Cdc50a, Cdkn1a, Cebpa, Cept1,
Ces1c, Chchd3, Chka, Churc1, Cldn3, Clic2, Clns1a, Clu, Cnn3, Comt, Cops4, Cpn1, Crot, Cth, Ctsc, Ctsl, Cxcl12, Cycs, Cyp2c22, Cyp2c6, Cyp3a18, Cyp7a1, Ddx1, Decr1, Dnajc3,
Dpyd, Dram2, Dstn, Dusp11, Dusp2, Ebpl, Eci3, Ehhadh, Eif2s2, Eif4a1, Eif4ebp1, Eif5, Emc3, Enc1, Epb41l5, Ephx1, Erlin1, Etf1, Fabp7, Fah, Fbxw5, Fgb, Fgf9, Fmo3, Fmo5,
Fth1, Gadd45a, Gars1, Gchfr, Gclm, Gda, Gdi2, Gjb1, Gk, Glod5, Glyatl2, Gnmt, Grpel1, Gstm1, Gsta3, Gstt3, Hacd2, Hacl1, Havcr1, Herpud1, Hmgcr, Hmgn1, Hnrnpa1, Hp, Hprt1, Hrg,
Hsd17b2, Hsd17b6, HSD3B, Hspe1, Idi1, Igfbp2, Il1rap, Il6r, Il6st, Imp3, Ivns1abp, Kcna2, Khk, Klf9, Kynu, Lamp2, Lamtor2, Lcn2, Ldhal1, LOC120101643, LOC679725, Lrp11, Lrpprc, Lurap1l, Mal2,
Maob, Marchf6, Mat1a, Mbl1, Mdh2, Mgst1, Mif, Mpnd, Mrfap1, Mrpl17, Mrpl28, Mrps23, Mrps30, Mrps35, Mrps5, Msmo1, Mtarc1, Mtarc2, Mtch2, Myadm, Ndfip1, Ndufa5, Ndufb8, Nek7, Nipsnap1,
Nipsnap3a, Nme2, Npm1, Nsun2, Nubp1, Nudt4, Nupr1, Orm1, Osbpl9, P4hb, Pcca, Pck1, Pdia3, Pdia4, Pdia5, Pdk1, Pdk2, Pdlim1, Pdpk1, Pecr, Pemt, Perp, Pgap6, Pgk1, Pgrmc1,
Plekhf1, Plg, Pnpla2, Polg2, Popdc2, Ppm1a, Ppp1cc, Ppp2r5e, Ppp3r1, Prdx1, Prdx4, Proc, Prps1, Prpsap2, Psma1, Psma4, Psma6, Psmb4, Psmb7, Psmc5, Psme1, Ptgis, Ptgr1, Pxmp4, Rab11a,
Rab29, Rab5if, Rack1, Rbm8a, Rdh14, Retreg1, RGD1309362, RGD1561181, RGD1563521, RGD1564906, RGD1565889, Rmnd1, Rnase4, Rnd2, Rnf128, Rnf139, Rnf5, Rnf8, Rpl39, Rps10, Rps15, Rps17, Rps19, Rps3a, Rps8,
Rpsa, Rrp7a, Sar1b, Sccpdh, Sdf4, Sdhd, Sds, Sec11a, Selenof, Selenow, Serbp1, Serpina3c, Serpina3m, Serpina3n, Serpina7, Serpind1, Sigmar1, Skic8, Slc10a1, Slc22a1, Slc25a3, Slc27a2, Slc2a2, Slc6a13, Slco1a1,
Smcp, Snrnp25, Sod2, Spcs3, Spp2, Sqor, Srd5a1, Srd5a2, Srsf11, Srsf5, Ssr3, Stat3, Sub1, Suclg1, SULT1C1, Sult1e1, Sult2a1, Tagln2, Tarbp2, Tardbp, Tceal9, Timm23, Timm8a1, Tln2, Tm4sf4,
Tmed2, Tmem176a, Tmem50a, Tnfrsf9, Tob2, Tollip, Tpm4, Tprg1l, Trir, Tsku, Tspan12, Tubb4b, Tyrobp, Ube2b, Ube2e2, Ube2v2, Ubr7, Ugdh, Ugp2, UGT1A6, Ugt2b15, Unc50, Upb1, Uqcrc2, Use1,
Vps29, Vps51, Wdr12, Yipf1, Zc3h15-ps3, Zfand6, Zfp189, Zfp354a, Zfp36, Zfx

Down-regulated or lower (264):
G6pc1, Secisbp2l, Tmed7, G0s2, Echs1, Slc19a2, Nop9, Cyp51, Pccb, Alb, Ndufb5, Gnb1, Psma5, Aspg, Ip6k1, Fetub, Apoa5, Kmo, Sephs2, Stac3, Tmed9, Creg1, Mogs, Csde1, Tmem256,
Atp5po, Slpi, Dpys, Cyp2e1, Mapk6, Gls2, Bckdhb, Tpt1, Insig2, Fasn, Immt, Id2, Itih4, Gabarap, Stard10, Fbxo9, Slc38a3, Taldo1, Scp2, Ibsp, Erp29, Urah, Acadm, Cpeb4, Cd63,
Lman1, Cyp2a2, Gucy1b2, R3hdm2, Cbs, Oaf, Plpp3, Stau1, Adhfe1, Rpl6, Rhot1, Copz1, Hmgcs1, Pmvk, Sparc, Cpb2, Inhbe, Kank1, Btg2, Grn, Rcbtb2, Cd302, Rps11, Apoa1, Pxmp2,
Prkd3, Cyp4f6, Bri3, Mrpl27, Tacr1, Ppa1, Wbp1l, St3gal6, Cd74, Lrp1, Slc22a18, Isca2, Mvd, Serp1, Larp4b, Pon2, Ndufb10, Smpd1, Gsta2, Klkb1, Stt3b, Dhrs3, Macrod1, Ctsh, Notch2,
Tuba1b, Lipc, Eif3h, Papss2, Uqcrh, C1qc, Manf, Pah, Prodh1, Gc, Map2k5, Hsd3b7, Acox2, Itih3, Cdo1, Rpl10, Osgin1, Rbis, Atp5mc1, Mrps16, Azgp1, Depp1, Zfp36l1, Nme1, Aldh6a1,
Reep6, Ahcy, F10, Stmp1, Aadac, Ppp1r3c, Slco2b1, Chst10, Srrm2, C3, Pklr, Ldha, Ilk, Dnpep, Tln1, Nr1h3, Psmb3, Nrep, Acp2, Apoc1, Tmem150a, Eef2, Fahd1, Tmed10, Pex13,
Serping1, Prodh2, Col18a1, Cyp1a2, Vtn, Ssna1, Rpl29, Pnp, Ftcd, Nptxr, Hspa5, Gcgr, Kdelr1, Glul, Nfe2l2, Phlda3, Adra2b, Ivd, Son, Dgat2, Xpo7, Rnf10, Stat2, Ctdsp1, Grhpr,
Retsat, Etfb, Dexi, Ndufa3, Dcxr, Aldh3a2, Aadat, Mgat3, Mocs1, Cyp2f4, Rida, Eef1b2, Gamt, Clp1, Adtrp, Nr1h4, Uso1, Cp, Pigr, Clpx, Selenop, Hibadh, Mtx2, Nsdhl, Fcna,
Rad23b, Cxxc5, Npc2, Rbp1, Pon1, Fads1, Slc25a25, Slc39a4, Apoa2, Atp5f1a, Prph, Dnase1l3, Wbp2, Sumo3, Rdh16, Stmn1, Acaa1b, Napa, Park7, Acly, Mrpl41, Bach1, Inpp5d, Hadh, Csad,
RGD1565157, Gbe1, Txn1, Id3, Os9, Tst, Sert1, Abat, Sdhb, Mgat4b, Gckr, Fbp1, Urod, Pts, Fabp1, Dcaf4, Serpina10, Amfr, Rarres2, Ddx27, Amacr, Atp6v0b, Akr1a1, Cops9, Cox7b,
Ttn, Ndufb7, Nit1, Sult1a1, Vdac2, Abcc6, Ang, Psmg1, Gch1, Hmga2, Hao2, Tsc22d1, Akt1, Cyp2c11
